Organism: Homo sapiens
Source: Enrichr library SysMyo Muscle Gene Sets
Set type: genes differentially expressed in disease samples or models against controls
Resource: http://sys-myo.rhcloud.com/

Up-regulated or higher (150):
CRIM1-DT, ZFHX3, COL21A1, LRP1B, RP11-432J24.5, GREB1L, CRIM1, MAP3K7CL, ACTR3B, FMNL2, USP54, P4HA1, UBAP2, ADIRF, NAA25, ATP1B4, LRRK2, SELENOI, SELENOM, RP11-138A9.1, HCFC2, CCNC, IRS2, TP63, MRC1,
ZNF207, SRSF10, SLPI, FOXO1, LINC01526, RPL3, CSRP2, B3GNT5, N4BP2L2, VPS13A, USP1, CLK4, RBM3, CPSF6, STAG2, PIK3R1, ESYT2, PLSCR4, SOCS5, PAAF1, RBPJ, MDN1, PRPF38B, PBX1, H2AZ2,
ZNF281, JMY, PCNT, NUSAP1, AHNAK, SCAF11, ARID2, PLAT, ZNF280D, DSE, FIGNL1, SMG1, TMTC1, PNISR, LGI1, PDE4DIP, N4BP2L1, MAN2A1, ZCCHC8, C12orf75, MYOM1, MGST1, DDIT4, PDE4B, ZBTB16,
RP11-258C19.7, ADAMTSL4, KLF5, HNRNPA3, ZDBF2, MAP4K3, TIMELESS, GPAM, NUCKS1, SNHG19, ZNF638, SLC25A36, IFRD1, MAP3K2, AC006050.2, AP000223.42, CREB5, PER2, TALDO1, EFEMP1, DMD, FST, TENT5A, LDAF1, ZNF451,
SESTD1, FEZ2, RP11-434B12.1, TGFBR3, NFATC2IP, PDE7A, CEP350, PNN, PMP22, RP11-386M24.6, MYH7B, RALGAPA1, ELF2, RBM25, NT5C2, ZNF274, HPGD, PDK3, RBM39, TOMM20, SKAP2, FLRT2, RAMP1, JAK2, PRNP,
TMEM237, AVPI1, ZSCAN30, RPL37, FOXO3, TJP2, ADGRA3, NFIL3, SCAF8, RRM1, UBN2, MIOS, TMEM245, PHIP, ZCCHC2, CYP4B1, GPATCH8, MYOM2, BCL6, SLC7A2, SMCHD1, RBM5, MMD, RBM26, RPS6KA5

Set: MGS495 Human male protein intake 1g per kg vast lat age63to79y v age21to43y GSE9419
Study: GSE9419
